Organism: Rattus norvegicus
Source: Enrichr library TG GATES 2020
Set type: genes differentially expressed in rat or human cells and tissues after a compound
Resource: https://toxico.nibiohn.go.jp/english/

Genes (110):
Abcg5, Abcg8, Ablim3, Agtrap, Akap8l, Alas2, Aldh1b1, ALDR5, Angptl4, Anpep, Aplp1, Aplp2, Apoa4, Arl16, Arl4d, Atosa, B4galnt1, Cc2d2a, Ccdc28a, Ccdc6, Ccnl2, Ccnt2, Cds2, Clybl, Crebrf,
Cxcl1, Cyp3a23-3a1, Dscc1, Egr1, Eif2ak3, Ethe1, Fam13a, Fkbp5, Flcn, Foxo3, Gadl1, Gas5, Ggct, Giot1, Got1, Gpm6a, H6pd, Hes1, Hnrnpa1, Hnrnpu, Hycc2, Il6r, Il7r, Ip6k2, Itga6,
Klf13, Klhl24, Larp4b, Lmnb1, LOC100912041, LOC100912093, LOC100912167, LOC501038, Lpin1, Masp2, Mlxipl, Msantd2, Msh3, Ncald, Otub2, Pabpn1, Pcdh20, Pdia5, Pdpk1, Pla2g2a, Plekha5, Plin2, Pnisr, Polg2, Ppara,
Pptc7, Rad51b, Rapgef5, Rbm39, Rbm5, Rgs5, Rnf169, Rwdd3, S100a9, Sema6d, Serpina7, Sh3bp5, Simc1, Slbp, Slc23a2, Slc25a25, Slc6a6, Slco1a4, Sltm, Snrnp48, Socs2, Spc24, Spice1, Spink1, Sppl2a,
Spring1, St6galnac4, Thoc5, Timeless, Tle1, Tle3, Ugt2b, Usp2, Zeb2, Zfyve1

Gene list: 3d EME
